# Terbutaline-130 mg/kg in Corn Oil-Rat-Heart-3d

Organism: Rattus norvegicus
Source: Enrichr library DrugMatrix
Set type: genes differentially expressed in rat or human cells and tissues after a compound
Resource: https://ntp.niehs.nih.gov/drugmatrix/

Up-regulated or higher (321):
Acot9, Acta1, Adamtsl4, Adprhl1, Agl, Aif1, Akr1a1, Akr1d1, Alas2, Anapc11, Anapc2, Anxa1, Aoc3, Ap1s2, Apobec1, Apoe, Arid2, Arrdc2, Atp1b1, Atp5f1d, Atp5mc3, Atp6v1c1, Bag3, Bckdk, Bgn,
Bsg, C18h18orf32, C1qa, C1qb, C1qc, C2, C20h6orf136, C7h8orf82, Ca3, Capg, Card19, Cavin1, Cavin3, Ccdc80, Ccl6, Ccn2, Cd53, Cd63, Cd74, Cdh13, Cdv3l1, Chchd3, Cidea, Clec4a3, Clic2,
Clic5, Clu, Cnot8, Col14a1, Col1a1, Col4a1, Col5a1, Col6a3, Copb2, Cops6, Cops9, Cotl1, Cox10, Cox14, Cox19, Cox7a2l, Crym, Csrp1, Csrp3, Cstb, Ctla2a, Ctsf, Ctss, Cyp4b1, Dab2ip,
Degs1, Depp1, Dnlz, Dnpep, Dpp7, Dus1l, Edn1, Eef1b2, Eef1g, Eef2, Ehd4, Eif2s3, Eif4e2, Eif5, Enc1, Enpp1, Esd, Fam98a, Fbh1, Fbln2, Fbn1, Fbxw5, Fhl2, Fibin, Fkbp5,
Fndc1, Folr1, Fxyd2, Gabarap, Gadd45a, Gars1, Gask1b, Gda, Glb1, Gpc1, Gpnmb, Gpr21, Gpx3, Gpx8, Grn, Guk1, Habp4, Hcfc1r1, Higd2a, Hipk2, Hmgn1, Hmox1, Hnrnpa1, Hspa8, Hspb7,
Hspb8, Htra1, Htra3, Igfbp6, Inpp5a, Ipo7, Irf7, Itga7, Itgb1, Itgbl1, Ivns1abp, Kdelr1, Kgd4, Klf15, Pnp, Lamb1, Lamp1, Lamtor2, Lamtor4, Laptm4b, Lgals1, Lgals3, Lgals3bp, Lilrb4, LOC120101643,
LOC498277, Loxl1, Lrp1, Lsp1, Ltbp2, Lyve1, Lyz2, Maf1, Mbd3, Mfap5, Mfge8, Mgp, Micos10, Mmp2, Mmp23, Mpc1, Mrpl10, Mrpl16, Mrpl17, Mrpl21, Mrpl30, Mrpl45, Mrpl53, Mrps14, Mrps16,
Mrps23, Mrps25, Mrps9, Msrb1, Mtch2, Mxd4, Mybpc3, Myh9, Myl3, Napa, Ndfip1, Ndrg4, Ndufa10l1, Ndufb10, Ndufs2, Nlgn2, Nop53, Npc2, Npm1, Nsa2, Oas1k, Oxa1l, P4hb, Pacc1, Park7,
Pcolce, Pdcd6, Pdk1, Pecr, Per1, Pfdn1, Pitpnb, Pkig, Plekhf1, Plod2, Pmp22, Pnpla2, Pofut2, Postn, Ppa1, Ppp1ca, Ppp1r3c, Prdx2, Prelid1, Prph, Psma4, Psmb10, Ptgis, Ptgr1, Rack1,
Rarres2, Rbbp7, Rcn3, Resf1, Retsat, RGD1561181, Rhoc, Rnaset2, Rnf10, Rnf114, Rpl10, Rpl10a, Rpl12, Rpl23, Rpl32, Rpl39, Rpl6, Rps10, Rps11, Rps15, Rps19, Rps20, Rps3a, Rps5, Rps6,
Rps8, Rpsa, Rrbp1, RT1-Da, RT1-DMb, Rtl8a, S100a4, Scoc, Scp2, Sdf4, Selenop, Septin2, Serf2, Serp1, Serping1, Serpinh1, Sfrp2, Slc2a4, Slc48a1, Slc7a6, Slpi, Smyd2, Snx5, Sparc, Sparcl1,
Ssr2, Sulf2, Tagln, Tagln2, Tbca, Tcea3, Tceal9, Tgfb3, Thbs4, Timp2, Timp4, Tln1, Tmem14c, Tmem176a, Tmod1, Tnc, Tnfrsf12a, Tnfsf12, Tnni3, Tob2, Tpm1, Tpm4, Tpt1, Trim63, Trim72,
Tsc22d1, Tsc22d3, Ttc1, Ttn, Tuba1b, Tubb5, Txn1, Tyrobp, Ube2g2, Ubl4a, Unc93b1, Usp18, Vamp5, Vim, Vkorc1, Vnn1, Wbp1l, Wbp2, Wdr83os, Ywhag, Ywhah

Down-regulated or lower (279):
Abi3bp, Acaa2, Acad8, Acadl, Acadm, Acads, Acadvl, Ackr3, Acox1, Actn2, Adamts1, Adora3, Auh, Agrn, Ahdc1, Akt1, Alas1, Aldh6a1, Alpk3, Ankrd10, Ankrd13c, Anp32e, Apoa1, Apoo, Araf,
Arl6ip5, Armcx3, Atf3, Atp5f1a, Atp5f1c, Atp5mc2, Atp5mf, Atp5po, Baat, Bpnt1, Brd3, Bri3, Btbd1, Btg2, Bzw2, C13h1orf115, C17h6orf62-ps1, Calm2, Calm3, Capn15, Cav1, Cavin2, Ccdc141, Ccdc47, Ccl2,
Ccng1, Cd36, Cep85, Cfl1, Chpt1, Chst10, Cisd1, Cisd3, Clk4, Clp1, Coq3, Cox5a, Cox6a2, Cox7b, Cpt1b, Crat, Cs, Cxxc5, Cycs, Dapk1, Ddx27, Decr1, Dhrs7c, Dlat, Dlc1,
Doc2g, Dsp, Dusp5, Dusp7, Dyrk2, Eci3, Egln1, Eln, Enpep, Ephx2, Etfb, Faap24, Fabp1, Fabp2, Fabp4, Fam111a, Fam76a, Fh, Fitm1, Fos, Fth1, G0s2, Ghdc, Gja1, Glod5,
Gsta2, Gstp1, Hacd1, Hacd2, Hadh, Hadhb, Hltf, Hmga2, Hnrnpm, Hopx, Hprt1, Hrg, Hspa5, Ibsp, Ier2, Igfbp5, Inha, Inhbe, Irf2bpl, Isg20l1, Itgb1bp2, Itm2c, Ivd, Jade1, Jam2,
Jun, Kank1, Kcna2, Klc1, Klf4, Klhl41, Kmt2b, Kti12, Ldb3, Ldhb, Lmod2, LOC685548, LOC690109, Lrpprc, Ltbp4, Luc7l2, Lypla2, Macrod1, Macroh2a1, Mag, Mcrip2, Mdh1, Mdh2, Mef2a, Mfn2,
Mgat3, Miga2, Mims1, Mlycd, Mrpl18, Mrps5, Msl2, Mtarc2, Mtss1, Ndufa3, Ndufb7, Ndufb8, Ndufv2, Nek7, Nexn, Nnt, Nptxr, Nudt4, Palm2akap2, Pccb, Pcmtd2, Pdlim1, Pdlim3, Pgam1, Pgap6,
Pgk1, Pgrmc2, Phlda1, Phospho1, Pklr, Plcg1, Plpp3, Pnrc1, Poglut3, Polr2f, Popdc2, Ppargc1a, Ppif, Ppp1cc, Ppp1r14c, Ppp1r18, Ppp2ca, Prap1, Prps1, Prr14, Psmc5, Psmd2, Pts, Qki, Rab11a,
Rab11fip5, Raly, Rbm18, Rbm39, Rbpms, Rbpms2, Rcan2, RGD1564906, Rheb, Rhobtb2, Rmnd5a, Rnpep, Rrad, Rrp7a, Rxrg, S100a16, Samm50, Scn7a, Sdhd, Selenow, Serbp1, Sert1, Sh3bgr, Sike1, Slain2,
Slc25a3, Slc25a4, Slc38a2, Slc4a1ap, Slco2b1, Sln, Smad5, Smpd1, Snrnp27, Sod1, Son, Sorbs1, Spcs3, Spop, Sptbn1, St3gal6, Stat3, Stt3b, Sub1, Sypl1, Taldo1, Tarbp2, Tcf4, Tcp1, Tgoln2,
Timm10, Timm21, Timm23, Timm8a1, Tjp1, Tle5, Tmed7, Tmem65, Tpd52l1, Tppp3, Tsc22d4, Tspan12, Tspan3, Txlnb, Txnip, Ube2b, Ugp2, Uqcrc2, Uqcrh, Urod, Use1, Vdac2, Vdac3, Vegfa, Wdr13,
Ybx1, Zfp36, Zfp36l1, Zfx
